CPC006 MCF7 6H-bml-259-80.0
Homo sapiens, Enrichr library LINCS L1000 Chem Pert

Set type: genes differentially expressed after treatment with a drug or compound
Resource: https://clue.io/

Up-regulated or higher (41):
ADCK2, SPIDR, PIP4K2A, CCDC85C, PVALB, HTR5A, PTMA, PIGF, PVR, KRIT1, LPGAT1, LMX1B, HUNK, ITCH, SH3BP5, ADH5, PRPF18, RTN3, HINT1, LAX1, ALDH3A2, CBLB, NPM1, NR0B2, ZNF329,
DICER1, NR0B1, NR2E3, DDX31, RALBP1, NR4A2, ATXN1, ATP2A3, PPP2R5D, CDC14A, ATP2B1, DDX28, PTPRC, KCNK1, HUS1, BNIP3L

Down-regulated or lower (60):
- ACOT13 (acyl-CoA thioesterase 13)
- AKT3 (AKT serine/threonine kinase 3)
- APAF1 (apoptotic peptidase activating factor 1)
- ARHGAP25 (Rho GTPase activating protein 25)
- ARHGEF40 (Rho guanine nucleotide exchange factor 40)
- ARMC8 (armadillo repeat containing 8)
- ASGR1 (asialoglycoprotein receptor 1)
- ATP5MJ (ATP synthase membrane subunit j)
- ATP6V0E1 (ATPase H+ transporting V0 subunit e1)
- BAD (BCL2 associated agonist of cell death)
- BCL7A (BAF chromatin remodeling complex subunit BCL7A)
- BECN1 (beclin 1)
- BPESC1 (blepharophimosis, epicanthus inversus and ptosis candidate 1)
- BRD4 (bromodomain containing 4)
- BTN3A1 (butyrophilin subfamily 3 member A1)
- C2CD2 (C2 calcium dependent domain containing 2)
- CAPRIN1 (cell cycle associated protein 1)
- CARMIL1 (capping protein regulator and myosin 1 linker 1)
- CASP6 (caspase 6)
- CCDC40 (coiled-coil domain 40 molecular ruler complex subunit)
- CD47 (CD47 molecule)
- CD81 (CD81 molecule)
- CD84 (CD84 molecule)
- CDH18 (cadherin 18)
- CDKL5 (cyclin dependent kinase like 5)
- COCH (cochlin)
- COL4A6 (collagen type IV alpha 6 chain)
- COL5A1 (collagen type V alpha 1 chain)
- COMMD4 (COMM domain containing 4)
- COMT (catechol-O-methyltransferase)
- CSN1S1 (casein alpha s1)
- CTR9 (CTR9 component of Paf1/RNA polymerase II complex)
- DAXX (death domain associated protein)
- DEGS1 (delta 4-desaturase, sphingolipid 1)
- DENR (density regulated re-initiation and release factor)
- DUSP7 (dual specificity phosphatase 7)
- ESRRA (estrogen related receptor alpha)
- EYA2 (EYA transcriptional coactivator and phosphatase 2)
- FGFR2 (fibroblast growth factor receptor 2)
- FRAT2 (FRAT regulator of Wnt signaling pathway 2)
- GPATCH3 (G-patch domain containing 3)
- H3C11 (H3 clustered histone 11)
- HROB (homologous recombination factor with OB-fold)
- ICAM3 (intercellular adhesion molecule 3)
- ITGB5 (integrin subunit beta 5)
- LYRM1 (LYR motif containing 1)
- MYL9 (myosin light chain 9)
- NT5DC2 (5'-nucleotidase domain containing 2)
- NUSAP1 (nucleolar and spindle associated protein 1)
- OARD1 (O-acyl-ADP-ribose deacylase 1)
- OSGIN1 (oxidative stress induced growth inhibitor 1)
- OXCT1 (3-oxoacid CoA-transferase 1)
- RETREG2 (reticulophagy regulator family member 2)
- RPN1 (ribophorin I)
- STAT5B (signal transducer and activator of transcription 5B)
- TFDP1 (transcription factor Dp-1)
- TIAM1 (TIAM Rac1 associated GEF 1)
- TUBB6 (tubulin beta 6 class V)
- VPS28 (VPS28 subunit of ESCRT-I)
- ZC2HC1C (zinc finger C2HC-type containing 1C)
